Organism: Homo sapiens
Source: Enrichr library LINCS L1000 Chem Pert
Set type: genes differentially expressed after treatment with a drug or compound
Resource: https://clue.io/

Up-regulated or higher (124):
WFDC2, KLHDC2, AGR2, ASRGL1, PSMB8, BACE2, ICAM2, EFNA1, BRD2, IST1, SH3YL1, LGALS3BP, MTUS1, KRT23, MINDY1, TRIM2, PBXIP1, LOC100272216, TIMP2, NET1, SCGB2A1, CEACAM6, CLDN10, NYNRIN, MECOM,
ABCC5, DDB2, PRSS8, KRAS, DNAJC12, CD55, CTSL, CEACAM5, CDC42BPA, HADHA, CLDN4, HES1, MVP, LEPROT, DAB2, VAMP8, ACTA2, BPTF, VAT1, UBXN4, CPM, GARRE1, CLDN3, STK38, HEXIM1,
XBP1, MYLIP, KRT19, GLRX, MAFF, NCF2, TXNL4B, TNFSF10, BPIFA1, CTH, CAPN1, DEFB1, SASH1, GDF15, MME, MFSD1, KRT18, LMO2, KLHL24, LXN, TSC22D1, WSB1, ANKRD36B, CXCL2, HBP1,
TIMM22, RXYLT1, GRN, SLC38A2, MYO6, HLA-E, CD59, SERPINB1, NEDD9, EIF4EBP1, ACKR3, PNRC1, TSC22D3, S100A4, EIF4B, PROM1, HLA-DQA1, CYP4B1, DRAM1, NDRG1, BTG1, RTN2, ELF3, TMT1A, CD46,
THAP11, SAT1, MXRA5, CANT1, FOXO3, CTSA, CRIP1, HSPA2, SCNN1A, PCMTD2, HSPB8, MBNL2, NAV2, GNS, JUND, RBM47, PRKCH, IDH1, ADGRG1, WASHC4, HNMT, CDC50B, LCN2, GULP1

Down-regulated or lower (118):
DHRS2, MAD2L1, EGR3, ASPM, CEP55, SEMA3C, FEZ1, SPARC, CDC25A, TOP2A, DBF4, CDC6, DCK, HNRNPA3, PLK1, COL5A2, GPC3, CCNA2, NEK2, RRM2, KRT14, KRT16, KRT6B, MCM10, CDC42,
STMN1, NR2F1, LMO3, NCAPG, NELL2, SLC16A1, CD24, KIF11, LTF, GTSE1, MYBL2, DTL, CCNF, GPX3, ACSL3, DLGAP5, TGFBI, JAG1, RFC3, DPYSL2, FGG, MCM4, CENPE, NETO2, SPRR1B,
GINS2, S100A7, CSE1L, KIF15, KIF18B, MKI67, SERPINA1, TMEM97, CAVIN1, RTN1, ABAT, ADISSP, ADH1B, CCND2, METRN, HLA-DQA1, TPM1, COL1A2, UBE2S, CENPU, KIF20A, NME1, AKR1B10, HMMR, AURKB,
AURKA, EGR1, CKS2, CDK1, BUB1, CDCA8, CLCA2, SLC39A14, BEX1, RGS4, COTL1, SPC25, ITGB1BP1, NID2, FABP5, UBE2C, CTNNAL1, SUB1, PRC1, EGR2, POLE2, LBR, DSP, ELOVL6, CCND1,
BIRC5, PCNA, ZWINT, PBK, GINS1, KRT6A, COL4A6, PTTG1, SRM, SMC4, KRT17, TUBG1, ANP32E, YKT6, CTPS1, MICAL2, CENPA, CDKN3

Set: LJP006 SKBR3 24H-WZ-4-145-0.37
